# Tolperisone

Organism: Homo sapiens
Source: Enrichr library LINCS L1000 Chem Pert Consensus Sigs
Set type: genes differentially expressed after treatment with a drug or compound
Resource: https://maayanlab.cloud/sigcom-lincs/#/Download

Up-regulated or higher (247):
IFI16 ATP6V1B1 LGALS3 RHOBTB3 SLC15A2 TMX1 PLN CREB3L2 IGFBP5 IQGAP2 CHL1 CNIH1 PDLIM3 SNX10 NEFH POLR3E CFB CD200 GNA11 NCF2 BBOX1 EXT1 NUAK1 RTN1 APOC3
RAP2A ANXA3 COL15A1 FEN1 S100P HLA-DQB1 COL4A5 NID1 G0S2 IARS2 CXCL9 MNDA CCR2 ATAD2 MAP4K5 CLEC4A TMEM135 PON2 KYNU CXCL13 PRR15L EXOSC4 LIMK2 FCGR2A FRY
ALB FNBP1 FASTKD3 MFAP5 PFKP KRT17 SLC6A14 RAP1GAP2 TGFBI ZBTB16 IL18 ADI1 NR2F1 SNX7 MEIS1 CASP8 CXCL10 CHN2 SERPINA1 MSMB HOXB2 BST2 PRKCB RARRES1 YTHDF1
STAM PTPRG PNMA1 SLC24A3 LY75 AZGP1 PTGER4 ALCAM CXCL11 CAV2 CDC42 SULT1C2 ARHGAP12 KRT8 RPL10 GBP1 CPE CANT1 ASPM PRKCA APOBEC3B SVIL FOLR1 PLCB1 APOA1
SLC30A1 KRT23 HSPA6 MAP3K5 PLAT CDC20 PTER ATXN1 GIMAP6 HHEX LGR5 SERPINA6 CLGN ARHGEF3 CSTA CD40 NEK7 CX3CR1 MMP7 AGT BMI1 CD300A L1CAM ANPEP CDKN3
CDKN2C NUSAP1 KLK2 STARD13 OSBPL10 PHTF2 NR2F2 CNN1 SST HLA-DPA1 WFDC2 ITGAV PXDN TMPRSS3 TIMP3 KIF14 MYRF RAD51C COG7 CSRP1 SNAP23 P2RY14 MMP2 USP7 KIF20A
MAGEA12 MS4A6A SEMA3B MAP7 BTBD3 TRIM14 GRIA2 NACC2 CADM1 IRAK3 IGSF6 C3 ACSL3 NEDD9 HSPA14 ATP5F1C SEZ6L2 SPON1 GCH1 SUB1 ESF1 TES ADO CD1E KRT18
ENC1 ANKMY2 TRAPPC3 ANOS1 DNAJA3 FGL2 CCND2 CPVL MAN2A1 CREB1 MICAL2 C1QB ABAT TASOR2 ENOPH1 TSPAN8 FERMT2 CDH2 RRM2 MAGEA3 FBXO21 KIF5B LYPD1 GLIPR1 WT1
IRS1 MAGEA6 TENT5A MS4A4A CDKN2A PCNA CA2 SGMS1 LMO4 TAB2 APOB MSLN YAP1 E2F2 PLA2G2A SLC1A3 ARPP19 MAPK1 LGALS2 GZMB NPY MUC16 ATP6V1D ODC1 SORBS1
CP TLE2 PSMD12 PGAM1 CNN3 NPTXR RRS1 HMGCS2 PHACTR2 ACTN1 BID KCTD12 YME1L1 HSPA8 GALNT3 KRT7 PAGE4 SPTSSA IRS2 WIPF1 EGR2 SOX9

Down-regulated or lower (246):
PRPF4, IER5, NANOG, HMOX1, MCF2L, LEFTY1, EPHX1, SLC7A8, QDPR, WIF1, GJA1, SH3BGRL3, FBP1, TNK2, EMP1, ABCC5, SPP1, POLR2L, ABHD4, BGN, COL18A1, ATP6V1F, OLFM1, MLPH, KRT5,
RAB15, CYP1B1, ZNF423, ZBTB18, CEACAM6, SLC3A1, RPS5, SWAP70, SCNN1A, ATP5MC2, OCA2, AOC1, MEFV, CPEB1, PKP1, ELF3, WDTC1, KRT1, DLX5, AGTR1, ATP5F1D, IMPA2, KRT15, PAPSS2, COL5A2,
PLS3, CEP70, CYP2C18, IGFBP4, TUBB3, SCGB1A1, GALNT10, CTSD, NUDT9, GSTA4, ZSCAN18, AK1, CXCL12, TIMM22, KLF4, NEBL, ZNF552, FBN2, BLNK, VAMP2, S100A9, MGLL, LRP4, KRT13, SRPX,
KCNJ2, KCNJ15, PNMA2, PCOLCE, AREG, CALML3, SFTPC, TCTN2, NFATC3, SPRR3, AUTS2, MAPKAPK2, UCHL1, EFNA1, RPL36, PFKL, CA12, IPO13, HEATR1, IKBKE, ELN, CIT, AKR1B1, JUN, CACNA2D2,
NSG1, MS4A1, RHCG, GAPDH, TLR4, TYRP1, IL1RN, PGAP3, OPHN1, S100A7, CD19, CYP26A1, CXADR, BTG1, KLF2, CXCL14, KRT6B, YWHAE, TCL1A, SERPINB2, TSPO, NUP214, LY6D, JUP, CHRNA3,
CD82, SPRR2B, ZNF665, SDC1, RPL14, RPS25, FGFR3, TMEM45A, MALL, CD3E, CRABP1, TSPAN4, SPRR1B, AP2A2, DSG3, ZNF264, MMP19, RHOB, NPDC1, SEMA5A, GPX2, TMEM176A, KLK11, TUBB2A, KLK12,
ELOB, LMNA, TRAPPC6A, NTS, PTX3, KLF6, HSPA2, RPL35, EIF3F, DEFB4A, KLK13, CRNN, MCTP1, FGFBP1, SASH1, IL7R, CREB3L1, SCD5, JAG2, COLEC12, SQSTM1, GSTP1, ADM, CEACAM5, TMEM38B,
NNAT, PTHLH, AKR1B10, AHNAK2, BPHL, ECM1, ALDH1A1, CRCT1, KCNS3, HOXC10, DNAJC12, TXN, PRAME, SLC39A8, MME, LTA4H, ATP6V1G1, EHD2, HSPB1, THBS4, MOXD1, PBX3, FAM184A, VSNL1, CYP1A2,
SMAGP, KRT6A, NFATC4, GPX4, FXYD2, ZNF586, BPIFA1, ZBTB43, ESR1, MMP1, RNASE1, GEM, SCGB2A2, GLTP, NRIP3, COL1A2, CSTB, TFF3, UGDH, MZB1, SPRR1A, TRPS1, PTPRD, IFITM1, PPP1R3C,
IKZF1, DLK1, TMPRSS11D, SPIB, LYPD3, TBCE, CRABP2, SPINK5, DIRAS3, NTRK2, IRF6, TP63, ENG, NUDT11, NT5E, PRODH, SORBS3, BSPRY, UPK1A, ATF3, SLURP1
